# Neratinib (maleate)_BT-474

Organism: Homo sapiens
Source: Harmonizome dataset Tahoe Therapeutics Tahoe 100M Perturbation Atlas
Set type: drug perturbation
Association: gene-drug perturbation associations by differential expression of gene following drug perturbation
Measurement: gene expression by RNA-seq

Neratinib (maleate) perturbation in BT-474 cell line (Tahoe Therapeutics)

Increased expression (100):
FBXL20, DTNA, PAWR, TRIO, LPP, BCAS3, MYH9, IGF1R, NEBL, CTNND1, TRPC4AP, KMT2E, GRB7, MCL1, NEK7, FNBP1L, NCOA2, CREB5, UBE2H, LUC7L3, YPEL2, BCAS1, MACF1, CCDC6, VMP1,
ZNF292, SAMD4A, NCOA3, KLF6, ANKRD11, FOXO3, TOM1L1, JMJD1C, RPS6KB1, YAP1, PPP6R3, TUFT1, NAMPT, AHNAK, JAK1, MBOAT2, RORA, PUM2, PTK2, ARFGEF2, NEDD4L, FOXP1, ARID4B, WWC1, EXT1,
ACSL3, KMT2C, KLHL24, AGAP1, SYNE2, HNRNPU, IMMP2L, ZFAND3, TSC22D2, NUPR1, TPD52, CLIP1, AHCTF1, TMCC1, BRWD1, PDLIM5, GARS1, CDC42BPA, SHROOM3, FOXN3, FHIP1A, MBNL2, FGD4, ARHGEF12, RBM39,
CSNK1A1, OGA, MED13L, FXR1, NIPBL, COBL, TRPS1, SQSTM1, VGLL4, RTN3, MYO10, MYO5B, TNRC6A, AKAP9, PRRC2B, CREBRF, HSP90AA1, RUNX1, DIP2C, TMEM178B, PARD3, DNAH5, RERE, TRA2A, CBFA2T2

Decreased expression (100):
GAPDH, CATSPERB, RPL19, HMGCS1, FTH1, IGFBP5, RARRES1, ASPH, RPL23, ABCC3, TC2N, ACSS2, PABPC1, GPRC5A, P4HB, HSP90B1, EGFR, ITGA3, OSMR, SERPINA3, ERO1A, CCND1, GBE1, YWHAB, IL1RAPL2,
LDHA, LOC102724023, SLC12A2, HLA-B, ACTG1, RPL35A, MMP24OS, ANKRD36C, RRBP1, ZMYND8, CDH15, INPP4B, LMAN1, PHLDB2, NCOA7, CEMIP, IFI6, CLTC, LOC112694756, ARHGEF38, FNDC3A, ACACA, SHANK2, TTC6, TPT1,
EGLN3, B2M, CALM1, USO1, TMSB4X, PDIA3, TMEM45B, SEMA3C, CEACAM6, GMDS, CALU, TMEM165, EGR1, RPL27A, TUBA1B, RPL12, ST3GAL1, BZW1, SRCIN1, SEC24A, BPTF, ITPR1, SLC7A2, RAI14, ITGB6,
INHBA, S100A9, S100A14, EPAS1, LDLR, TMC5, VDAC1, CSGALNACT1, ST8SIA6, FASN, PCED1B, NAALADL2, PSMB3, ESRRG, ITGA2, BAIAP2L1, ATP1B1, HLA-C, FADS2, ZCCHC2, RBPMS, MIPOL1, TNIK, NFKBIZ, RPL8
